Organism: Homo sapiens
Source: Harmonizome dataset LINCS L1000 CMAP CRISPR Knockout Consensus Signatures
Set type: gene perturbation
Association: gene-gene associations by differential expression of gene A following perturbation of gene B
Measurement: gene expression by L1000 assay

Increased expression (250):
CHAC1, CEMIP, TMEM158, S100A7, ATP6V1D, LCN2, IKBKE, RRS1, HS2ST1, IL7R, NRN1, IGFBP2, BMP4, GYPC, MSMO1, CHI3L2, BTF3P11, POLR2I, SELL, CXCL12, SV2A, RNASE6, KRT13, LTF, MS4A1,
BEX3, TCEAL9, GJA1, MAL, CD200, EIF5A, ADD3, SPRED2, EIF3M, APOC1, THBS2, PLPBP, CHI3L1, MMP12, CD52, GTPBP8, CCNB1IP1, NTS, ACOX2, FABP6, LCK, LYRM4, MREG, RFC2, BIRC5,
FABP7, F12, BCL11A, EIF4EBP1, CD27, TARP, RAD23B, CD2, ARHGAP15, ALCAM, TSNAX, BCL2A1, PLS3, CXCL8, ZDHHC4, SNCA, ICA1, SLC5A6, GTF2H5, CXADR, PITPNC1, CNIH1, LTB, ASH2L, GGH,
BAX, ZNF91, TMEM14B, CDC42, LRRC15, MMP9, RCAN1, RSL1D1, RSL24D1, CD59, EPHA1, FCMR, DIRAS3, MRPS18A, APOBEC3B, CD300A, KLRB1, QRSL1, TMED9, SOCS2, RHCG, CD3E, TNFSF4, LSM1, VSNL1,
ACAP1, RGS10, SMARCD2, ZFAND1, ITGAE, GFAP, ERAP2, SKIC8, DHCR7, FSD1, EIF3I, NDUFB5, CARHSP1, CNR1, ARF3, RPP40, HMGA1, FXYD5, FLOT2, STEAP1, CD48, RPS17, AGPAT1, HLA-F-AS1, SLC1A1,
CCT8, AAGAB, TNFAIP3, MRPS33, NME4, CRK, MAD2L1, TMEM38B, UGP2, LBH, MT3, CR2, DARS1, CALB2, C1QBP, ATG101, MDH2, PRMT1, WIF1, RRAS2, SRPX2, GNG4, HMGCS1, PRKCQ, CSTA,
SPRR3, DNAJA3, NUP37, CDH2, TEX10, FOS, PI3, CCT4, HIGD2A, ETFA, NEDD9, MYL12A, BPHL, MPO, GUCY2C, CEP15, PAFAH1B3, HDDC2, CRYM, SINHCAF, CD7, DNTT, LY96, ADM, WASHC4,
HTRA1, PLIN3, MBOAT7, DDR2, SPCS1, KYAT3, PSPH, KLHDC3, TBC1D4, COL10A1, CLDN7, SKAP2, TYRO3, SFRP4, MMP11, SPTSSA, ESD, ASB13, DPEP1, SNRPE, NQO1, PPP1CB, ANXA1, ADSL, BTBD2,
NOX1, USP14, DPH5, GATD3, LMNB1, CNN2, LGMN, MYBL2, IRF6, PKIG, CALB1, HPCAL4, RPS6KA4, DHRS3, ERLIN2, UBE2N, ITK, CA8, KLK10, FGGY, IFRD2, RPA2, RIPOR2, TCF7, HILPDA,
PADI2, LCP1, CRABP1, PECR, IL2RG, QDPR, RAB3IL1, RUBCNL, GPSM3, TMED3, FAM171A1, ARRB2, AKT3, P3H2, ABLIM1, FASN, POLE3, CD3G, BMP7, TPM4, SMAGP, CLEC11A, CYP17A1, PDIA3, GSTO1

Decreased expression (249):
SSBP2, IFI44L, XPO7, IFIT1, MX1, IFI27, SETBP1, NFATC3, AKR1C3, STK26, HSPA1A, AHNAK2, FIS1, TENT5A, MGLL, ANPEP, AKR1C2, ISG15, RNASE1, ACKR3, SIK1, NBPF10, KANK2, SLC24A3, SELENOP,
IFI44, MAF, SLC39A6, MIR22HG, AKR1C1, SIGLEC1, RIN2, GOLM1, TGFBI, C1QB, IRAK1, DCLK1, CCL8, PLTP, ADAR, PIAS3, GAREM1, DAAM2, SOBP, NOTCH2NLA, SLIT2, F13A1, ABCG1, CYP1B1, MATN2,
CP, TJP2, ADCY9, CCL13, HSPB8, CD14, RET, OAS3, DAPK1, SERPINA1, GABRE, CTSL, LPCAT1, PPP4R3A, MYOF, SPATS2L, RYBP, IFI6, TNS1, COL4A5, CXCL10, C1QA, SLC20A1, ANO1, RSAD2,
DMXL2, CHST15, AFF1, WDFY3, INSR, TNS3, FXYD6, COL15A1, ZNF532, RTN2, THBD, TGFBR3, LY6E, NPC1, KIF13B, MN1, DUSP7, SLC2A6, HERC5, GNA11, CBX1, CHD4, WASL, REEP1, WWC3,
PBX3, CXCL14, OGT, ZEB2, MYH11, ADIRF, EPB41L3, PLAAT3, PTK2, SMAD7, FNDC3B, CCR1, PDGFD, SLC31A2, MECOM, PARP12, XAF1, NBEA, SYNE3, PER3, RHOBTB3, DYNC1H1, CD209, MAP4K5, HIC2,
LIMCH1, IGF2R, CTSK, ITSN1, ZC3HAV1, STOM, SIDT2, ENTPD4, MMP2, BTG2, FBLN2, ZCCHC2, ID2, ASAP2, TYMP, TGM2, MET, TPBG, RASA4, PALMD, DNMBP, NACC2, RPS6KA5, PLEKHA5, CEACAM6,
NOTCH2, COL14A1, TTC39A, PROCR, DTX4, NEAT1, PEG10, TXNIP, TCN1, RFX5, EIF4G3, ZZEF1, APOD, CPD, PDZRN4, AHNAK, KIDINS220, EGLN3, SLC30A1, FCER1G, TBC1D12, DOCK9, DKFZP586I1420, CCL4, FAM50A,
CDA, BAG3, CAV1, CPM, KLF4, PNISR, NAV2, MXRA5, STEAP3, MTUS1, CCNG2, KRT17, TNFRSF10B, NEFH, BST2, TAP1, CRYBG3, LGR4, ZNF423, TLR2, TRRAP, COL16A1, FCGR2A, ST6GAL1, HSD17B2,
PRSS23, MX2, OSBPL1A, IGF1R, KIAA0930, ANOS1, ATP1B1, COL21A1, SLCO2B1, PIKFYVE, CTSC, CFD, IFIT3, CNDP2, OSR2, LAMB3, ADCY7, CPT1A, SEMA6A, PTPN13, PLS1, PLXND1, OAS1, PLPP3, TMEM176B,
FBN2, IRF9, RALB, SCUBE2, MPPED2, SNX1, VWF, EGFL6, CALCA, CDK5RAP3, SCPEP1, AGTR1, SYNM, SEPTIN2, FCGR2B, PRKCB, PSMD11, SASH1, ANKS1A, TPM1, DST, YTHDC1, DNMT1, MAFB

Gene list: CST6
cystatin E/M. The cystatin superfamily encompasses proteins that contain multiple cystatin-like sequences. Some of the members are active cysteine protease inhibitors, while others have lost or perhaps never acquired this inhibitory activity. There are three inhibitory families in the superfamily, including the type 1 cystatins (stefins), type 2 cystatins and the kininogens. The type 2 cystatin proteins are a class of cysteine proteinase inhibitors found in a variety of human fluids and secretions, where they appear to provide protective functions. This gene encodes a cystatin from the type 2 family, which is down-regulated in metastatic breast tumor cells as compared to primary tumor cells. Loss of expression is likely associated with the progression of a primary tumor to a metastatic phenotype. [provided by RefSeq, Jul 2008] (NCBI Entrez Gene Database, 1474)
Link: https://ncbi.nlm.nih.gov/gene/1474
